Gene list: Saccharin
Species: Homo sapiens
Database: Enrichr library LINCS L1000 Chem Pert Consensus Sigs
Set type: genes differentially expressed after treatment with a drug or compound
Resource: https://maayanlab.cloud/sigcom-lincs/#/Download

Up-regulated or higher (246):
ACKR4 ACSL3 ADAM9 ADRB2 AHSP AK4 AKAP12 ALDH18A1 ALG5 ANPEP ANXA1 APOC2 APOLD1 BHLHE41 BID BSG CA2 CALB1 CALML5 CAP2 CASP2 CAST CAV1 CBR3 CCL20
CDC20 CDH6 CDKN3 CEACAM1 CKS2 CLCA4 CLDN8 CLIC3 CLTB COL15A1 COPE CPD CRK CRYAB CSTA CYBRD1 CYTL1 DHRS2 DHRS9 DKK1 DLC1 DNM1L DPM3 DPP4 E2F2
EHF EIF2S3 EIF5 EIF5A ELF5 ELK3 ELOVL2 EMP1 ENC1 ENPP1 ETHE1 EVI2A EXOC5 F2RL1 FABP1 FABP4 FABP7 FCER1A FCGR2A FHIT FKBP5 FOXD1 FXYD3 FZD6 GAS1
GBP2 GINS4 GMDS GMFG GOLGA2 GOLT1B GPER1 GPM6B GPRC5A GPX7 GRAMD2B GREM1 GTF3A HAL HBD HCCS HEBP2 HOMER1 HOMER3 HOPX HSD17B2 IDH2 IER5 IFRD2 IKZF1
IL6R INPP4B IRF1 ISG15 ISG20 ITCH KDELR3 KDM3A KLF10 KRT19 KRT20 KRT23 KRT7 LDLR LMO3 LOX LPAR6 LSM7 LST1 LYZ MALL MAN1A1 MCTS1 MCUB MEP1A
MFAP5 MGAT4A MGP MPZL2 MRPL57 MRTO4 MT1H MT1M MT1X MT2A MYBPC1 NEDD9 NFIB NLGN4X NMI NOTCH1 NQO1 NRGN NT5E NXT1 PADI2 PCNA PCSK2 PDE4B PDGFC
PEX11A PHLDA2 PIP5K1B PLAC8 PLCB1 PLIN3 PLK2 PLPBP POLE3 POSTN PPBP PPP1R3C PRDX2 PRDX4 PRIM1 PRKACB PRKCH PRPF4 PSMB7 PTBP3 PTPRZ1 PYCARD QKI RAB11FIP1 RAB14
RCAN1 RFC2 RGS10 RNF128 RNF139 ROBO1 RPA3 RPS5 RRM2 RTN1 S100A8 S100A9 S100P SCAND1 SCG2 SCYL2 SDC2 SECTM1 SERPINA3 SERPINF1 SLC17A5 SLC1A1 SLC1A3 SLC26A3 SLC35E1
SLC6A14 SMYD2 SNAP25 SNRPB SNRPB2 SSBP2 STAP2 STOM TAC1 TAF9B TCIM TENT5A TF TGFA THBS1 TIMM9 TMEM123 TMEM158 TMEM70 TNFAIP6 TNFRSF11B TNFRSF12A TNFSF10 TOR1A TRAM1
TRIM14 TSPAN1 TSPAN13 TUBD1 TXNDC9 TXNIP UFL1 UGCG UQCR11 UTP11 UXT VAMP5 VAMP8 VSIG4 WWTR1 XK YIPF5 ZNF124 ZNF432 ZNF551 ZNF91

Down-regulated or lower (242):
DLD, SLC7A7, HMGN3, PDGFD, SFTPA2, EPHA3, PDGFRA, MAP7, PGGHG, MACF1, ABCC10, TBX3, NUP85, TNS2, DNMBP, MS4A1, WDR6, SULT1C2, VIM, SHTN1, HDGFL3, LSM5, LRFN4, TSPYL5, OXA1L,
RPL39L, FAM171A1, FXYD2, SCPEP1, BASP1, CP, PFN2, ELN, GATA3, ALDH3A1, ARMCX6, CDK5RAP3, RALGAPA1, ANXA6, AP1G2, SLC7A8, CIT, SCD, G0S2, CYFIP2, ISL1, FMOD, TACSTD2, DICER1, CD79A,
HNRNPA2B1, SCN3A, POLG2, DPYSL3, OGDHL, C7, SPATA20, SIRT3, CH25H, AMPD3, COL4A3, CBX1, IFT57, ALDH2, PFKM, RHOB, SCGB2A1, BEX1, RABEP2, SON, HNRNPH3, WDTC1, MCOLN1, LIMCH1, RUFY3,
NCOR2, MTCL1, MICAL3, LDHB, WASHC4, NES, GSTA1, HTATIP2, MAPK8IP3, SMTN, IVD, LTB, IGFBP4, IGHMBP2, NUMA1, KDM5D, CD19, PRKCQ, USP47, CTSC, GATA6, AUTS2, DENND2D, INPPL1, FADS2,
TNS1, CDC42BPB, COL5A1, TTN, ADCY1, MAP3K5, GABBR1, SERPINB9, PRUNE2, FGFR1, LPP, SPG7, TCF7, RRBP1, ZDHHC13, GSTA4, NAV3, MGRN1, ZBTB20, ERBB4, GSTP1, STC2, LGR5, PCCA, CYP26A1,
ST6GAL1, PILRB, SLC25A13, DNAJC12, UGDH, CKB, MYB, LONP2, CTH, SRRM2, CSAD, COL6A1, ROCK2, CD83, COL4A5, WFDC2, C2CD2, TCIRG1, STK10, ACP5, CDKN2A, RPRD2, JCHAIN, DMTF1, FNBP1,
LTBP4, TRAF5, SYNE2, SLIT2, FBXO21, COL9A3, ZNF638, WLS, TSPAN8, ATP8A1, GSE1, HOOK2, STUB1, ZDHHC11, UPF3A, U2AF1, CD8A, SEL1L3, NPIPB3, ALDH1A2, CAPN1, MLPH, TLR4, FADS1, HNRNPA1,
FOS, DHRS1, BPTF, GALC, VPS13C, PTCH1, INSIG1, BCL2, UCHL1, MYH10, SGK1, PRAME, MXRA7, ME3, POU2AF1, COLEC11, STAP1, COL18A1, EIF1AY, GRB14, MUC1, ALDH3A2, PALLD, DDR2, PFKL,
MFAP4, SIGIRR, FUS, CD81, CYP2A6, ADAMTS1, SMARCC2, MEIS1, ARMCX2, ST6GALNAC2, SYT17, CYTIP, SELENBP1, PCOLCE, ZNF423, LCK, GOLM1, DHCR24, RNF43, EPHB2, CELSR1, CPB1, PPFIBP2, NAV2, ETS2,
DAAM2, GAL, CCL19, TNS3, LPXN, PPP1R13B, NINL, SFTPB, FOXF1, NKX2-1, SLC3A1, BIN1, REC8, TOX, ARAP1, NPIPA1, LSS
